Organism: Homo sapiens
Source: Harmonizome dataset LINCS L1000 CMAP Signatures of Differentially Expressed Genes for Small Molecules
Set type: small molecule perturbation
Association: gene-small molecule associations by differential expression of gene following small molecule perturbation
Measurement: gene expression by L1000 assay

Increased expression (36):
ACTB, ADM, AKR1B10, AKR1C3, APP, CA2, CASP10, CD40, COLEC12, DEPTOR, DPP4, DPYD, DUOX2, EDN1, EIF1, GJA1, GNG12, GULP1, HPGD, MAN1A1, MEST, MN1, OGT, ORC1, PDZK1IP1,
PLAC8, PLS3, PSMD10, RALB, RRAS2, S100A7, SERPINB1, SERPINB9, TMC5, TSPAN8, UBE2A

Decreased expression (34):
MT1X, 1060P11.3, STUB1, ARL4C, EIF1AY, ZKSCAN1, S100A2, RBL2, TNNT1, TENT5A, ITGA7, GPM6B, BST2, ZNF91, CRK, DDX3Y, IGFBP3, KIF14, FOLR1, SLC38A1, PLTP, KCNMA1, FHL1, FXYD1, CDH2,
TMT1A, APOLD1, IL7R, CFD, DIXDC1, CDK6, RHOBTB3, ADIRF, TRIB2

Set: BRD-K84924563_6-diazo-5-oxo-l-norleucine_SW620_6.0_h_40.0_um
